LJP005 MDAMB231 24H-tozasertib-10
Homo sapiens, Enrichr library LINCS L1000 Chem Pert

Set type: genes differentially expressed after treatment with a drug or compound
Resource: https://clue.io/

Up-regulated or higher (17):
TUBB2B, INSIG1, BEX3, CYP51A1, CBS, TWIST1, PEG10, NUPR1, SQLE, KIF20A, DHCR7, MSMO1, QPRT, PTN, FDFT1, CRABP2, TUBB2A

Down-regulated or lower (12):
PLOD2, DHRS2, CD93, PDE8B, EIF5A, FXYD5, PNP, F2RL1, MICAL2, THBD, TFRC, LYPLA1
